# CPC004 HA1E 24H-dmbi-10.0

Organism: Homo sapiens
Source: Enrichr library LINCS L1000 Chem Pert
Set type: genes differentially expressed after treatment with a drug or compound
Resource: https://clue.io/

Up-regulated or higher (33):
ABI2, AGO2, AKAP13, AKR1C1, APOA1, B3GALT4, CDH3, CRB1, DPF2, FZD2, GLRX, IFT122, INTS9, ITCH, JMJD7, KCND3, KCNK5, KIF22, LAG3, LHCGR, MLN, NCR1, PLCB3, POLR2I, PPP1R7,
PRKCI, SNHG20, SPICE1, ZNF821, ZNF83, ZNF862, ZSCAN2, ZWILCH

Down-regulated or lower (25):
AKR1B1, ADRB3, EHMT1, PLP1, CYLD, ATP2B1, CEACAM5, CDC23, LCK, EDA2R, CD3E, FRMPD4, ACSBG1, ANKRA2, NUDT21, CTTN, FAM149B1, CELSR3, CCL5, GATA3, ARID4A, RFX1, LGR5, PTPRC, BATF
